Organism: Homo sapiens
Source: Enrichr library LINCS L1000 Chem Pert
Set type: genes differentially expressed after treatment with a drug or compound
Resource: https://clue.io/

Up-regulated or higher (8):
C6orf62, SYK, CLPX, TGFB2, CACTIN, SPP1, NOTCH1, ABI2

Down-regulated or lower (13):
WSB2, NIPSNAP1, GRK6, SMNDC1, TMCO1, PFKL, CALM1, ALDOA, GATA1, DPP6, WNT7A, HNRNPH2, TNIP1

Set: CPC014 MCF7 6H-s1017-10.0
